Organism: Homo sapiens
Source: Harmonizome dataset Tahoe Therapeutics Tahoe 100M Perturbation Atlas
Set type: drug perturbation
Association: gene-drug perturbation associations by differential expression of gene following drug perturbation
Measurement: gene expression by RNA-seq

Increased expression (100):
EEF2, MDM2, RPL3, POTEF, NPM1, HNRNPA1, GCNT3, HSP90B1, CALB1, AKAP9, EGR1, RPS3, PCBP2, FAT1, RPL21, SRRM2, FTH1, CLDN4, LDHA, UACA, ITGB4, BRD2, PPFIBP1, GOLGA4, TBC1D8,
SORL1, ANP32B, ATP1A4, MLEC, P4HB, TMF1, PTEN, EEF1G, PON2, FOS, SREK1, RPS4X, PKP2, RPS7, NUCB2, KTN1, NCOR2, RPS18, PGM3, BCL2L1, PHLDA1, LUC7L3, SEC23A, ENO1, UBE3A,
RPS2, ITGA6, PNISR, HSP90AB1, PNN, VEGFA, NKTR, MTHFD2, BCLAF1, PDXDC1, SHROOM3, SSR1, RPS12, ERRFI1, CCNL1, ZFP36, MCL1, PABPC1, TNS4, AREG, LRRC1, TOP1, TPM3, PPP1R15A, UBA6,
DNM2, TINAGL1, GDF15, TOMM20, LYSMD3, KMT2E, NRDC, SERP1, CCPG1, MBD6, SPRED2, PKM, ACBD3, SLC35A3, BAZ2A, UAP1, TMEM45B, SDHA, CLDN7, YBX3, CNOT3, ARFGEF1, LOC112694756, EIF3L, RPL29

Decreased expression (100):
TPT1, CD55, RPLP1, HSPA5, PDE4D, EPS8, GAPDH, PTMA, MSI2, RPLP0, PTPRR, RPS24, RPL34, RPS21, RPLP2, RPS8, GMDS, LGR5, KLF5, EXT1, RPL35A, RPS27A, RPS23, SLC12A2, HNRNPA2B1,
RPS25, LMO7, RPS13, SERINC5, CUX1, PARP14, PTPRK, ARL6IP1, RPL38, FRMD5, RPS29, ACTG1, PATJ, SP100, TCF12, RPS6, HLA-B, TMSB10, RPL8, RRBP1, AOPEP, DNAJA1, RPS6KA5, LAMB3, RPL32,
IL1RAPL1, MX1, CEACAM5, FOXP1, KRT18, DENND1A, ZC3HAV1, IER3, DSG2, RPL31, HSP90AA1, S100A10, AGAP1, RIMKLB, RPL12, FUS, SPINK13, PPP3CA, YWHAZ, PTPRG, STAT1, HNRNPH1, XAF1, CTNNA1, FBXO11,
FERMT1, RIGI, SQSTM1, RPS16, RPS15, NT5C2, RPL11, RPL36A, TSPAN8, RPL19, MTHFD1L, CDK6, VDAC1, IMMP2L, IFI6, THSD4, RPL28, F3, CALM2, RPS11, SMCHD1, SEMA4B, S100A9, RNF213, RPL6

Gene list: Betamethasone dipropionate_LoVo
Betamethasone dipropionate perturbation in LoVo cell line (Tahoe Therapeutics)
